Organism: Homo sapiens
Source: Harmonizome dataset Carcinogenome Chemical Perturbation Carcinogenicity Signatures
Set type: small molecule perturbation
Association: gene-small molecule perturbation associations by differential expression of gene following small molecule perturbation
Measurement: gene expression by L1000 assay

Increased expression (31):
- INTS3 (integrator complex subunit 3)
- E2F2 (E2F transcription factor 2)
- P4HTM (prolyl 4-hydroxylase, transmembrane)
- CXCL2 (C-X-C motif chemokine ligand 2)
- ADRB2 (adrenoceptor beta 2)
- CARMIL1 (capping protein regulator and myosin 1 linker 1)
- PRR15L (proline rich 15 like)
- MTERF3 (mitochondrial transcription termination factor 3)
- ABCC5 (ATP binding cassette subfamily C member 5)
- NR3C1 (nuclear receptor subfamily 3 group C member 1)
- GNAI1 (G protein subunit alpha i1)
- VAV3 (vav guanine nucleotide exchange factor 3)
- CCL2 (C-C motif chemokine ligand 2)
- ATP11B (ATPase phospholipid transporting 11B (putative))
- MLLT11 (MLLT11 transcription factor 7 cofactor)
- LYN (LYN proto-oncogene, Src family tyrosine kinase)
- LOC122526780 (uncharacterized LOC122526780)
- SFTPB (surfactant protein B)
- BACE2 (beta-secretase 2)
- LCN2 (lipocalin 2)
- EPHB2 (EPH receptor B2)
- MAP7 (microtubule associated protein 7)
- BLMH (bleomycin hydrolase)
- PLOD3 (procollagen-lysine,2-oxoglutarate 5-dioxygenase 3)
- STK25 (serine/threonine kinase 25)
- TMEM109 (transmembrane protein 109)
- SNAP25 (synaptosome associated protein 25)
- PRKCH (protein kinase C eta)
- VPS28 (VPS28 subunit of ESCRT-I)
- CDPF1 (cysteine rich DPF motif domain containing 1)
- HLA-DMA (major histocompatibility complex, class II, DM alpha)

Decreased expression (30):
- LDHD (lactate dehydrogenase D)
- NT5DC2 (5'-nucleotidase domain containing 2)
- PCNA (proliferating cell nuclear antigen)
- DHRS7 (dehydrogenase/reductase 7)
- TLR4 (toll like receptor 4)
- KDM3A (lysine demethylase 3A)
- TLCD3A (TLC domain containing 3A)
- PPP2R3C (protein phosphatase 2 regulatory subunit B''gamma)
- CNDP2 (carnosine dipeptidase 2)
- SLC25A13 (solute carrier family 25 member 13)
- CDKN1B (cyclin dependent kinase inhibitor 1B)
- SLC7A5 (solute carrier family 7 member 5)
- ADI1 (acireductone dioxygenase 1)
- UGDH (UDP-glucose 6-dehydrogenase)
- MAPK13 (mitogen-activated protein kinase 13)
- TRAPPC6A (trafficking protein particle complex subunit 6A)
- HMG20B (high mobility group 20B)
- ZNF586 (zinc finger protein 586)
- CNPY4 (canopy FGF signaling regulator 4)
- CRK (CRK proto-oncogene, adaptor protein)
- MMP8 (matrix metallopeptidase 8)
- EGF (epidermal growth factor)
- RNF167 (ring finger protein 167)
- GRB7 (growth factor receptor bound protein 7)
- CCNH (cyclin H)
- PGLYRP1 (peptidoglycan recognition protein 1)
- SUPV3L1 (Suv3 like RNA helicase)
- DUSP14 (dual specificity phosphatase 14)
- CHAMP1 (chromosome alignment maintaining phosphoprotein 1)
- DEFA4 (defensin alpha 4)

Gene set: CRCGN014_HEPG2_24H:A04
UnTrt perturbation at 24 h in HEPG2 (Carcinogenome)
